Set: AA-85-LB25_10uM
Species: Homo sapiens
Database: Harmonizome dataset NIBR DRUG-seq U2OS MoA Box Gene Expression Profiles
Description: Dose=10uM, Floxuridine, Pyrimidine Antagonists targeting TYMS (Novartis, 5790)
Link: https://pubchem.ncbi.nlm.nih.gov/compound/5790
Set type: drug perturbation
Association: gene-drug perturbation associations by differential expression of gene following drug perturbation
Measurement: gene expression by RNA-seq

Increased expression (509):
CDPF1, S100A2, FDXR, TIMP1, GDF15, S100A6, KRT17, PHPT1, TREM2, RPL38, RPS19, MZT2A, RPL28, RPS15, RPS21, PHLDA3, CRYAB, KISS1, RPLP1, RPL18, MZT2B, GPX1, RPS5, GSTP1, COX6B1,
CIB1, FAU, BAX, BLVRB, SERPINE1, RPL37, RPS3, HMGA1, PHLDA2, ROMO1, SDC1, RPL37A, EIF4EBP1, RPL36, RPS29, RNASE7, RPLP2, RPL35A, LCE1C, RPL18A, RPS18, SELENOM, RPL41, NECTIN4, LINC02762,
COX5B, CSRP1, NDUFA13, PLK3, SSR4, ATP6V0B, RPS27, IER3, KRTAP2-3, SDC4, SEC61A1, KRT34, CKB, BCL7C, DGCR6L, ZNF593, GSDMD, ATOX1, RPL32, MRPL13, MICALL1, NME1, UPP1, RPL19, RPL35,
RACK1, MT1E, SLC52A2, NDUFAF8, SYTL3, MPG, SPHK1, TIMM17B, GALE, FLYWCH1, ELOB, FTL, MUC12, CCND3, RBM38, MT2A, S100A9, STARD10, SNRPD2, CD44, UBA52, GUK1, DNPH1, LY6E, ERGIC3,
MFGE8, MFSD2B, CSF2, C19orf33, RPS9, DLGAP4, PDLIM4, NINJ1, IFI27L2, TUBG1, PRDX5, LAGE3, COX6A1, RPS27L, PPY, TP53I3, ISG15, MAFF, SERTAD1, C12orf57, SACK1H, IL18, NDUFV3, CLTB, TMEM109,
NDUFS8, NPDC1, EEF1D, TMSB10, NTPCR, NDUFV1, RHOC, NDUFA3, UQCR11, ATP6V1F, CENPX, POLR2I, CCL3, SSR3, CLMB, FAAP20, ETNK2, ARID5A, TSPO, LCE1E, GADD45GIP1, TRAF4, SERF2, NME1-NME2, SEMA7A,
P4HB, NUDT8, KIFC3, KRT18, AURKAIP1, C11orf24, SLC48A1, OSBP2, TMEM54, TUFM, CRYBG2, ASL, AGPAT2, UQCR10, COMMD4, IL11, FES, SUGCT, MEA1, REXO2, PYCR1, NDUFA9, MTLN, HLA-E, NDUFB9,
MRPL41, EDF1, PGF, GAPDH, AREG, ARC, CALR, RNASEH2C, RPL31, ECI1, MICOS13, ATF3, LRRC8A, S100A11, RPP21, TMEM141, BCL2L1, RFNG, CLPP, EIF3C, CYSTM1, YIF1A, NENF, TSTD1, ETV4,
PSMB3, SMIM29, PCSK1N, POLR2F, POLR2E, CCNI, COX8A, DUSP7, SCAND1, RPS10, NDRG1, TP53I13, EXOSC5, SHISA5, AK1, S100A13, CHGA, PAGE2B, CIAO2B, CDR2L, UROD, SLC3A2, GSTO1, CCL4, HGS,
PHB2, DNLZ, CNFN, ZNRD2, FBXW5, SELENOW, HMOX2, F12, AVPI1, POLR2L, YDJC, RPL30, RABGGTA, SEC14L2, LGALS7B, LRATD1, RPS19BP1, TPRN, CSNK2B, SIGMAR1, HRAS, SRMS, VTA1, TNFRSF14, C1orf122,
LGALS1, ADRM1, TMEM160, STARD3, PPP1R15A, TPM2, MAP2K3, ZDHHC12, SYTL1, DERL1, DPM3, LAPTM5, CCL3L1, PLXNB2, AP2S1, PAXX, FOSL1, TEX264, IMP4, TNFRSF10B, BIN1, APLP1, RPL39, GPX4, SCRIB,
PRR9, GRHPR, RPS26, UQCRC1, LRRC75A, GPAA1, PHGDH, EPHA2, RAPGEF3, UBC, OCIAD2, AUP1, NDUFB8, DGKA, DRAXIN, BIRC2, CATSPER1, PIDD1, EIF3G, ARHGAP1, APEH, MYL12B, DCXR, UBTD1, NOSIP,
MCRIP1, RPL15, NANS, GPX3, GPR3, APOBEC3C, TMBIM1, OXTR, CCDC3, AEN, SHARPIN, NAA10, ZDHHC24, OST4, LRFN4, PLXNA2, IFITM3, PRADC1, CD70, METTL26, FKBP2, EXOSC4, NKX2-5, FAHD2B, C19orf81,
SLC22A17, DVL1, FAM50A, NNMT, NAGK, BLOC1S1, NDUFA7, PTPN7, TRAP1, PFDN5, LARP6, RFXANK, LRWD1, SLC39A3, RPS11, NLRP3, TMA7, ZYX, TFPT, LTBR, MIMS2, PACSIN3, AIFM2, RPS25, TMEM258,
SCYL1, MSX1, TMEM40, NDUFS7, SPANXB1, HINT2, ASPHD1, NDUFA11, ATP5F1E, TRIP6, GET3, AKR1A1, NR4A1, LMF2, MYDGF, TOLLIP, TMEM134, RABAC1, HAPLN3, NUDT22, CARD19, PSMB8, ITPKA, MVD, MAD2L2,
CCDC85B, TRMU, CD82, RPL29, CDC42EP1, BBS7, COX4I1, GRINA, TAGLN3, NUPR1, PSMC3, BOLA2B, NCAPG, TRPV4, INKA2, DHRS3, MRPL52, TKT, LSM11, SCAMP3, NHP2, ZNF853, BLCAP, GAMT, PTGES,
KCNF1, SLC10A3, FXYD5, EPS8L2, ATP5ME, ETV5, ARG2, CST3, MRPS25, EGFL7, CGB3, APRT, SNU13, DOK4, MRPS11, TAF10, FRMD6, OSGIN1, EPHB3, FIBCD1, MAP2K2, TRIB3, CSF1, RAD51C, RHOF,
CDT1, HLA-A, TAGLN2, F2R, PITPNM1, ACSS2, ETHE1, SMAGP, DNMBP, PLEKHJ1, ATP5MF, THAP7, NDUFA6, KCNQ3, MICALL2, MFAP5, CSTA, DHRS11, LZTS3, TUBA3C, CTSD, CCND2, COPE, RNF181, PSMD3,
MFSD12, RPS6KB2, GPNMB, PLCD3, EHBP1L1, PPIB, CREB3L4, HMGXB3, TIMM50, TESK1, UBXN11, NDUFB4, IFITM2, DUSP14, SLC25A19, RANGRF, TWF2, P4HTM, DOK7, VAMP5, FAM120C, LSM2, HSPB8, PSMB6, TUSC2,
METRN, TEAD4, MAPKAPK3, PLEKHM1, EMP3, MYBL2, LCE1B, CARD11, IDH2, FUOM, CHURC1-FNTB, TAGLN, CAMK1, NDUFB7, SH3GL1, SWI5, SUMF2, C19orf53, LYPLA2, SAA2, SLC52A1, GPC1, CORO7-PAM16, SLC25A6, TIMP2,
RNASEH1, MDFI, SLC25A39, MRPL40, PSME2, SNRPB, GAST, DNAJB2, METRNL

Decreased expression (289):
DHRS2, TPM1, NFKBIA, CDC20, RXYLT1, TMSB4X, LRRC37B, CLPTM1L, CDKN3, PIF1, TARDBP, MCM3, HNRNPD, RPL11, BMP4, STMN1, YBX1, XPO1, HNRNPA2B1, MAGED1, RAN, UBAP2, KTN1, HNRNPDL, PSRC1,
PTMA, RBFOX2, RBPJ, KPNB1, MYL6, PGK1, PLCXD1, BIRC5, FZD2, SF1, HSPA1A, WTAP, CALM2, SPG21, HMGB2, RNF11, HNRNPR, SRSF3, UBE2E3, KIF5B, GNB1, KIF20A, LDHB, CHD4, ACKR3,
DAND5, TPX2, CKAP5, RHOBTB3, SLBP, GADD45B, SF3B6, SUN2, AURKA, MORF4L1, SAV1, SOX4, CBX3, CNN3, LACTB, HNRNPAB, DDX17, VMP1, HNRNPM, RRM2, ACTG1, INTS4, KRT80, JADE1, IFNGR1,
EWSR1, SRSF2, ERBIN, GID8, PCBP1, ERH, RNPS1, HSD17B4, ZSCAN29, UBE2C, CDCA8, ANXA2, ANXA5, CPA4, PCMT1, ID1, ARHGEF39, FSTL1, EID1, NPM1, PPP1CC, POTEF, ARIH2, APEX1, YWHAQ,
SRSF1, GOLGA4, HNRNPA0, CMTM3, EIF3B, DHX9, CXCL14, FLOT1, PWWP3A, TAF7, BNIP2, ITGAE, GLYAT, ARL6IP1, MELK, WASHC5, TRIP12, ALDH9A1, PLK1, GFM2, PDIA6, TPT1, FAM241B, LSM1, RPS14,
HNRNPF, SRSF9, FRMD5, PFDN1, TENM2, CERS6, GLRX5, LSM14A, SRSF5, EIF3M, PRAME, HNRNPA1, IMMT, PEF1, PIMREG, ANLN, SKA2, CDK13, SMAD6, STARD8, HNRNPC, RNF187, NSD2, WDR59, TAF11,
ZNF740, OSBPL10, PRDX3, MAB21L4, NCAPD2, CBX1, HSP90AB1, MAGEA3, SPTAN1, DAG1, DNMT1, WNT6, YWHAZ, EIF4G2, RBM15B, EEF1A1, DNAJC8, ATXN7L3B, NISCH, OIP5, HNRNPU, CCDC167, CCT6A, MAGEA1, NONO,
HSP90AA1, MRFAP1, PGRMC2, ANAPC7, SFPQ, MRPL48, HMGN3, SND1, PCIF1, SRSF7, MCM5, CNN2, CENPF, CHRAC1, TNRC6B, ILF2, SMG1, USP9X, IMPA2, APOLD1, MSH6, TPGS2, KRT10, RBM3, ANP32B,
IDE, ZNF395, EIF4A2, SUMO2, NCBP2AS2, HDGF, ARL4C, CCNB2, KNSTRN, MARCKSL1, DCBLD2, HINT3, CSDE1, SACK1D, TRA2B, PLEKHG3, XRCC6, REPIN1, DEPDC1, SFSWAP, SATB2, HSPE1, UXT, EDN2, CYTH3,
PNN, MORF4L2, CAV1, PITPNB, AHNAK, KIAA0232, TMEM37, NAP1L1, PKM, MATR3, HAPLN1, BAG2, ATP5PB, DUT, SSRP1, NR2F2, USP21, METAP1, CNBP, RPL23, SEC22C, GLS2, BRD1, RAD17, MCMBP,
ZFHX4, CKAP2L, LDHA, MLH1, PPDPF, NSUN2, CKAP4, TMEM167A, DDB1, MCM7, USP39, CMSS1, SIN3A, ST13, FBXW2, NUP62, PPP3CB, RNF7, EIF5, OLA1, IL15, FJX1, PAPSS1, KHDRBS1, ZBTB5,
OGA, LIMS1, HACD3, MCM6, CDK19, C9orf78, PRMT6, KCNH2, TPST2, SH3BP5, AACS, CEP55, WBP11, NDC1
